CPC004 HCC515 24H-digoxin-10.0
Homo sapiens, Enrichr library LINCS L1000 Chem Pert

Set type: genes differentially expressed after treatment with a drug or compound
Resource: https://clue.io/

Up-regulated or higher (203):
AASS, ADARB1, ADSL, AK2, AKAP8L, AKAP9, AKR7A2, AMDHD2, ANGPTL2, ANKRD17, ANKRD40, ANXA4, AP2S1, APMAP, APOO, ARG2, ARHGAP28, ARHGAP33, ARL6IP1, ARRB2, ATP6V0A1, ATPAF2, BAP1, BCL7C, BEST2,
BMP4, BSG, BTD, BTF3P11, BTN3A3, C11orf71, C1QA, CA5BP1, CACNA1B, CACNA1D, CALD1, CALM3, CAPN10, CASP10, CCDC59, CCL17, CCL25, CCND2, CD44, CD80, CDC14B, CDC40, CDH7, CDKN2A, CEP104,
CHAF1A, CHD8, CLIC4, COPS7B, COX7C, CPA2, CPLX2, CSF3R, CSNK1A1, CSTF2T, CTBP1, CYLD, CYP46A1, DCAF15, DCN, DCTD, DDT, DICER1, DNAAF2, DNAJC9, DPM2, DRD2, DSN1, DTNA, DUSP5,
DYRK1B, DYSF, ECH1, EDA, EEF1AKMT2, EGF, EI24, ELF5, ENPP1, EPS8L1, ERBB3, ERBIN, ESR1, FAM13B, FAM174C, FAM234B, FGF6, FRY, GART, GIN1, GLUD1, GP5, GPC1, GPR107, GUCY1B1,
H2BC4, HAUS5, HAVCR1, HCFC2, HFE, HIC2, HIGD1B, HIGD2A, HLA-C, HLA-DRA, HNF4A, HNF4G, HNRNPA3, HNRNPR, HSP90B1, HSPB1, HTATSF1, IGFBP1, IGHM, INKA2, IPO13, ITGB2, ITGB3, ITGB5, ITIH4,
KHDRBS3, KLHDC8A, KLHL26, LMO4, LY75, MAP2K2, MAP2K5, MAP3K7, MATR3, MBNL1, MEIS3P1, MIS18A, MLNR, MPIG6B, MSX1, MT1G, MTMR7, MYCBP2, NABP1, NARS2, NBR1, NCAPD2, NCR3, NNT, NPAS2,
NPM1, NPTN, NRG1, NSMAF, NUP93, ODR4, OSGIN1, PAGR1, PAX4, PHGDH, PKLR, PLCE1, PLPBP, PMEPA1, PNLIPRP2, PNP, PPM1H, PPP1CC, PPP2R5D, PRCP, PRKAG2, PRPF18, PSMA2, PTPRF, PWP1,
RAB3GAP2, RAD50, RASSF8, RBMS1, REG1CP, RER1, RPA1, RPAIN, RPL7, RTCB, SLC16A2, SLC35A1, SNRPD1, SOWAHC, STUM, SUB1, TAF1A, TAF6, TBC1D1, TCP10L3, TJP1, TMEM230, TNFRSF25, TP53I11, UBE2C,
UBOX5, UTP14A, VWA7

Down-regulated or lower (226):
AASDHPPT, ABCG1, ABHD2, ABHD5, ABHD6, ABI1, ACKR1, ACSBG1, ADAM3A, ADAMTS2, ADGRB3, ADH5, ADO, AGK, AJAP1, AKAP1, AKAP10, AKR1C1, ALDH3B1, ALDH6A1, ALDH9A1, ALDOA, ALMS1, ALOX5, ALX3,
AMACR, AMIGO2, ANGEL2, ANKRD12, AOAH, AP3S2, APOA1, APOC4, APRT, ARHGAP15, ARID3B, ARID5B, ARL3, ASAP3, ASGR2, ATF4, ATF7IP, ATP2C1, ATP6V1D, ATP7A, ATP9A, ATRN, ATRX, ATXN7L1, B3GALT1,
BACE2, BBLN, BGN, BHLHE40, BLNK, BLOC1S1, BMP7, BNC2, BNIP3L, BRCA2, C1orf21, C9, CA4, CALD1, CALM3, CALR, CANT1, CAPG, CAPZA1, CARMIL1, CASKIN2, CASP10, CASP7, CCHCR1, CCL5,
CCNL2, CCR10, CCT3, CD4, CD63, CD81, CDC14A, CDC16, CEBPA, CENPC, CENPS, CEP97, CHD3, CHL1, CLEC1B, CLEC2B, CLEC5A, CLN3, CLOCK, CLUL1, CNOT4, CNTNAP1, COIL, COL8A1, COPB2,
COX5B, COX8A, CPOX, CRB1, CRISP3, CRK, CRYBB1, CSNK2A1, CST1, CSTF1, CTAG2, CUL2, CUL3, CYB5B, CYLD, CYP2C9, DCAF7, DCK, DDX27, DDX47, DHRS2, DHX9, DIO3, DMAC2, DOC2B,
DSP, DST, DUSP7, DVL2, EEF1G, EFNA4, EGFR, EHMT1, ELF4, ELP5, EML3, ENPP4, EP300, EPHB1, ERGIC3, EVA1B, EVX1, FAM174B, FAM53B, FBXO11, FGFR1, FGFR3, FLAD1, FMO2, FOXG1,
FOXO1, FRZB, FUBP1, GABBR2, GABPB1-IT1, GLRX, GNL3L, GNPAT, GNS, GPRASP3, GRB14, GSPT1, GYPA, GZMK, H2BC8, HAND2, HAP1, HBQ1, HDAC6, HDLBP, HESX1, HILPDA, HK3, HLA-DRB6, HMGCS1,
HSD17B12, IGF2R, IL17RC, IL6, IQGAP1, JMJD6, KIAA0509, KIF14, KIT, LRRC41, MISP, MVB12B, NALF2, NAV2, NGRN, NPEPL1, NR2C2, NR2E1, NRIP1, PAICS, PCM1, PIK3R4, PLEKHH3, PLS1, PLSCR1,
PRKACA, RAB31, RAI14, RBM15B, RBM48, RFX5, RPL39L, RXYLT1, SHLD2, SKIC2, SKIC8, SLC1A1, SMNDC1, SPAG7, ST3GAL5, STAT5B, STX4, STXBP2, SUGCT, TACC2, TMEM109, TSPAN3, TSPAN4, UTP25, XBP1,
YKT6
